Organism: Mus musculus
Source: BioGRID ORCS
Library: Targeted CRISPRn library (Schwank, 2022) (CRISPRn, knockout, Cas9)
Format: Pool, positive and negative selection
Genes scored: 64
Analysis: MaGeCK
Study: Frey N (2022), PMID 35379808

Hits (64):
- Hsp90ab1 (heat shock protein 90 alpha (cytosolic), class B member 1): Log2FC -4.04
- Mvk (mevalonate kinase): Log2FC -3.79
- Ube2n (ubiquitin-conjugating enzyme E2N): Log2FC -3.5
- Vps4b (vacuolar protein sorting 4B): Log2FC -3.49
- Ube2l3 (ubiquitin-conjugating enzyme E2L 3): Log2FC -3.49
- Adar (adenosine deaminase, RNA-specific): Log2FC -2.04
- Traf2 (TNF receptor-associated factor 2): Log2FC -1.57
- Rnf31 (ring finger protein 31): Log2FC -1.55
- Icmt (isoprenylcysteine carboxyl methyltransferase): Log2FC -1.49
- Psenen (presenilin enhancer gamma secretase subunit): Log2FC -1.46
- Med23 (mediator complex subunit 23): Log2FC -1.37
- Tab2 (TGF-beta activated kinase 1/MAP3K7 binding protein 2): Log2FC -1.37
- Gpaa1 (GPI anchor attachment protein 1): Log2FC -1.35
- Pigk (phosphatidylinositol glycan anchor biosynthesis, class K): Log2FC -1.17
- Dcps (decapping enzyme, scavenger): Log2FC -1.13
- Wdr82 (WD repeat domain containing 82): Log2FC -1.06
- Cflar (CASP8 and FADD-like apoptosis regulator): Log2FC -1.05
- Tbk1 (TANK-binding kinase 1): Log2FC -0.873
- Shoc2 (Shoc2, leucine rich repeat scaffold protein): Log2FC -0.855
- Otulin (OTU deubiquitinase with linear linkage specificity): Log2FC -0.849
- Zc3h12a (zinc finger CCCH type containing 12A): Log2FC -0.767
- Kctd10 (potassium channel tetramerisation domain containing 10): Log2FC -0.749
- Tnfaip3 (tumor necrosis factor, alpha-induced protein 3): Log2FC -0.672
- Pigu (phosphatidylinositol glycan anchor biosynthesis, class U): Log2FC -0.605
- N4bp1 (NEDD4 binding protein 1): Log2FC -0.56
- Ist1 (IST1 factor associated with ESCRT-III): Log2FC -0.54
- Setd1b (SET domain containing 1B): Log2FC -0.473
- Spns1 (SPNS lysolipid transporter 1, lysophospholipid): Log2FC -0.385
- Atg12 (autophagy related 12): Log2FC -0.244
- Fkbp1a (FK506 binding protein 1a): Log2FC -0.217
- Psme4 (proteasome (prosome, macropain) activator subunit 4): Log2FC -0.202
- Epg5 (ectopic P-granules 5 autophagy tethering factor): Log2FC -0.186
- Gabarapl2 (GABA type A receptor associated protein like 2): Log2FC -0.0851
- Pigt (phosphatidylinositol glycan anchor biosynthesis, class T): Log2FC -0.0382
- Usp9x (ubiquitin specific peptidase 9, X chromosome): Log2FC 0.00982
- Htr1f (5-hydroxytryptamine (serotonin) receptor 1F): Log2FC 0.0729
- Kdm1a (lysine (K)-specific demethylase 1A): Log2FC 0.198
- Ddx5 (DEAD box helicase 5): Log2FC 0.23
- Atg7 (autophagy related 7): Log2FC 0.455
- Dhx29 (DExH-box helicase 29): Log2FC 0.517
- Ikbkg (inhibitor of kappaB kinase gamma): Log2FC 0.547
- Srebf2 (sterol regulatory element binding factor 2): Log2FC 0.559
- Aph1a (aph1 homolog A, gamma secretase subunit): Log2FC 0.584
- Nfkbia (nuclear factor of kappa light polypeptide gene enhancer in B cells inhibitor, alpha): Log2FC 0.625
- Irgm2 (immunity-related GTPase family M member 2): Log2FC 0.752
- Atg10 (autophagy related 10): Log2FC 0.797
- Ptbp1 (polypyrimidine tract binding protein 1): Log2FC 0.813
- Ei24 (etoposide induced 2.4 mRNA): Log2FC 0.885
- Atg5 (autophagy related 5): Log2FC 0.924
- Rab3gap1 (RAB3 GTPase activating protein subunit 1): Log2FC 0.93
- Socs1 (suppressor of cytokine signaling 1): Log2FC 1.12
- Stat1 (signal transducer and activator of transcription 1): Log2FC 1.22
- Senp8 (SUMO peptidase family member, NEDD8 specific): Log2FC 1.32
- Tap1 (transporter 1, ATP-binding cassette, sub-family B (MDR/TAP)): Log2FC 1.72
- Fas (Fas cell surface death receptor): Log2FC 1.79
- Ovalbumin: Log2FC 1.89
- Ipo8 (importin 8): Log2FC 2.06
- Casp8 (caspase 8): Log2FC 2.22
- Klf6 (Kruppel-like transcription factor 6): Log2FC 2.47
- Ccm2 (cerebral cavernous malformation 2): Log2FC 2.6
- Plxnb2 (plexin B2): Log2FC 3.02
- Kmt2a (lysine (K)-specific methyltransferase 2A): Log2FC 4.21
- Cdkn2b (cyclin dependent kinase inhibitor 2B): Log2FC 4.73
- Eif4g2 (eukaryotic translation initiation factor 4, gamma 2): Log2FC 4.88

Screen: Tumor cell survival in the presence of CD8+ T cells in vivo in KPC, OT-I T cells implanted into the pancreata of RAG1-/- mice
Hit genes with a positive logfc increase resistance of pancreatic cancer cells to  cytotoxic T lymphocyte killing upon KO in the pancreata of RAG1-/- mice|Hit genes with a negative logfc  sensitize pancreatic cancer cells to  cytotoxic T lymphocyte killing upon KO in the pancreata of RAG1-/- mice
Cells: KPC (Pancreatic Ductal Adenocarcinoma Cell Line)
Setup: T cell exposure, 5 Days, OT-I T cells implanted into the pancreata of RAG1-/- mice
Phenotype: cell proliferation
